Organism: Homo sapiens
Source: Enrichr library LINCS L1000 Chem Pert
Set type: genes differentially expressed after treatment with a drug or compound
Resource: https://clue.io/

Up-regulated or higher (33):
ABI2, ADH5, ANKRD17, ARHGAP19, ATAD2, AURKB, CALU, CDKN1B, CYP2R1, CYP2W1, ERLIN1, GNG5, HCG4B, ITIH4, KHSRP, MAP2K2, MEIS3P1, MT1G, MTMR7, NBR1, NCR3, NOX4, NRL, PKP3, PTK2B,
PTPN22, RTN3, SMC1A, TGFB2, TIMM22, TMEM258, VIPAS39, ZNF512B

Down-regulated or lower (86):
ABCD1, ACAA2, ACSBG1, ADAM17, ADAM5, AFF1, AKR1C1, ALDH7A1, AOAH, AQP1, ASB1, ATF1, ATP6V1D, AURKA, BCAT1, BLVRA, CABIN1, CALM1, CAPZB, CCDC33, CCDC40, CD63, CD86, CDC42, CHIC2,
CLN3, CLOCK, CLUL1, COPE, COPZ1, CPNE6, CROCCP3, CTSD, CTSE, DAXX, DCAF6, DCP1A, DCPS, DDX3X, DHRS2, DLEC1, DUSP3, EPRS1, FBRS, FBXO11, FGFR2, FZD7, GATA3, GFI1B, GPR161,
H2BC8, HCN2, HESX1, HNRNPH3, IDH3A, IKBKB, KYAT3, LINC00574, LINC01565, LPCAT4, LSR, MAPKAPK2, METRN, MIF, MYL9, NR1H2, NUP133, NUS1P3, OTUB1, P2RY14, PIN1, PLEKHH3, PRKACA, PSMG1, RAB27A,
RBCK1, RECK, RIPOR1, RXYLT1, SLC37A4, SLC5A6, SUGCT, TPD52L2, TRIM2, ZDHHC6, ZNF862

Set: CPC007 PC3 24H-BRD-A58924247-10.0
